Organism: Homo sapiens
Source: Harmonizome dataset CMAP Signatures of Differentially Expressed Genes for Small Molecules
Set type: small molecule perturbation
Association: gene-small molecule associations by differential expression of gene following small molecule perturbation
Measurement: gene expression by microarray

Increased expression (99):
- ADGRB2 (adhesion G protein-coupled receptor B2)
- ADK (adenosine kinase)
- AGPAT2 (1-acylglycerol-3-phosphate O-acyltransferase 2)
- ATP8B2 (ATPase phospholipid transporting 8B2)
- B9D1 (B9 domain containing 1)
- BIRC7 (baculoviral IAP repeat containing 7)
- BMP2K (BMP2 inducible kinase)
- CA12 (carbonic anhydrase 12)
- CACFD1 (calcium channel flower domain containing 1)
- CACNA1A (calcium voltage-gated channel subunit alpha1 A)
- CACNA1S (calcium voltage-gated channel subunit alpha1 S)
- CALB2 (calbindin 2)
- CC2D1A (coiled-coil and C2 domain containing 1A)
- CD82 (CD82 molecule)
- CHRNA2 (cholinergic receptor nicotinic alpha 2 subunit)
- CNTFR (ciliary neurotrophic factor receptor)
- COMT (catechol-O-methyltransferase)
- CORT (cortistatin)
- CRYBG2 (crystallin beta-gamma domain containing 2)
- DGCR11 (DiGeorge syndrome critical region gene 11)
- DLX2 (distal-less homeobox 2)
- DNAJC4 (DnaJ heat shock protein family (Hsp40) member C4)
- DOC2B (double C2 domain beta)
- DRD5 (dopamine receptor D5)
- DUSP26 (dual specificity phosphatase 26)
- EIF1 (eukaryotic translation initiation factor 1)
- ERN2 (endoplasmic reticulum to nucleus signaling 2)
- FGFR1 (fibroblast growth factor receptor 1)
- FGFR2 (fibroblast growth factor receptor 2)
- FSCN1 (fascin actin-bundling protein 1)
- GGA1 (golgi associated, gamma adaptin ear containing, ARF binding protein 1)
- GIPC1 (GIPC PDZ domain containing family member 1)
- GIT1 (GIT ArfGAP 1)
- GNG7 (G protein subunit gamma 7)
- GNL1 (G protein nucleolar 1)
- GPX3 (glutathione peroxidase 3)
- H6PD (hexose-6-phosphate dehydrogenase/glucose 1-dehydrogenase)
- HAMP (hepcidin antimicrobial peptide)
- HAND1 (heart and neural crest derivatives expressed 1)
- HTR3A (5-hydroxytryptamine receptor 3A)
- IGHA1 (immunoglobulin heavy constant alpha 1)
- IL9R (interleukin 9 receptor)
- IQCK (IQ motif containing K)
- KIF25 (kinesin family member 25)
- KIF25-AS1 (KIF25 antisense RNA 1)
- KIR2DL5A (killer cell immunoglobulin like receptor, two Ig domains and long cytoplasmic tail 5A)
- L3MBTL1 (L3MBTL histone methyl-lysine binding protein 1)
- LAX1 (lymphocyte transmembrane adaptor 1)
- LILRB3 (leukocyte immunoglobulin like receptor B3)
- LIMS2 (LIM zinc finger domain containing 2)
- MAB21L4 (mab-21 like 4)
- MAP1A (microtubule associated protein 1A)
- MED27 (mediator complex subunit 27)
- MFSD11 (major facilitator superfamily domain containing 11)
- MIIP (migration and invasion inhibitory protein)
- MMP7 (matrix metallopeptidase 7)
- MRC2 (mannose receptor C-type 2)
- MUC5AC (mucin 5AC, oligomeric mucus/gel-forming)
- NPEPL1 (aminopeptidase like 1)
- NTRK3 (neurotrophic receptor tyrosine kinase 3)
- NUP214 (nucleoporin 214)
- OR2H2 (olfactory receptor family 2 subfamily H member 2)
- PADI1 (peptidyl arginine deiminase 1)
- PDE8B (phosphodiesterase 8B)
- PELP1 (proline, glutamate and leucine rich protein 1)
- PHF3 (PHD finger protein 3)
- PLCG1 (phospholipase C gamma 1)
- PLD2 (phospholipase D2)
- PRB1 (proline rich protein BstNI subfamily 1)
- PRODH2 (proline dehydrogenase 2)
- PSEN2 (presenilin 2)
- RAB2A (RAB2A, member RAS oncogene family)
- RAB40B (RAB40B, member RAS oncogene family)
- RAMP1 (receptor activity modifying protein 1)
- RARA (retinoic acid receptor alpha)
- RNF39 (ring finger protein 39)
- RXRA (retinoid X receptor alpha)
- S100A1 (S100 calcium binding protein A1)
- SCNN1A (sodium channel epithelial 1 subunit alpha)
- SFN (stratifin)
- SH2D1A (SH2 domain containing 1A)
- SLC34A1 (solute carrier family 34 member 1)
- SLC5A2 (solute carrier family 5 member 2)
- SPAG9 (sperm associated antigen 9)
- SPDEF (SAM pointed domain containing ETS transcription factor)
- SPTB (spectrin beta, erythrocytic)
- TBXA2R (thromboxane A2 receptor)
- TMCC2 (transmembrane and coiled-coil domain family 2)
- TTF2 (transcription termination factor 2)
- TUT1 (terminal uridylyl transferase 1, U6 snRNA-specific)
- TYR (tyrosinase)
- UBTD1 (ubiquitin domain containing 1)
- VGF (VGF nerve growth factor inducible)
- VIPR2 (vasoactive intestinal peptide receptor 2)
- WIPI2 (WD repeat domain, phosphoinositide interacting 2)
- ZC3H13 (zinc finger CCCH-type containing 13)
- ZC3H7B (zinc finger CCCH-type containing 7B)
- ZFHX2 (zinc finger homeobox 2)
- ZNF688 (zinc finger protein 688)

Decreased expression (98):
- AAAS (aladin WD repeat nucleoporin)
- ACACA (acetyl-CoA carboxylase alpha)
- ADAM15 (ADAM metallopeptidase domain 15)
- APOC2 (apolipoprotein C2)
- ARL4A (ARF like GTPase 4A)
- ASB6 (ankyrin repeat and SOCS box containing 6)
- AVEN (apoptosis and caspase activation inhibitor)
- BCL7B (BAF chromatin remodeling complex subunit BCL7B)
- BCL7C (BAF chromatin remodeling complex subunit BCL7C)
- CAPN1 (calpain 1)
- CCL2 (C-C motif chemokine ligand 2)
- CCNT1 (cyclin T1)
- CD151 (CD151 molecule (Raph blood group))
- CLTCL1 (clathrin heavy chain like 1)
- CTDP1 (CTD phosphatase 1)
- DHRS7B (dehydrogenase/reductase 7B)
- DHX8 (DEAH-box helicase 8)
- DPF2 (double PHD fingers 2)
- EMC9 (ER membrane protein complex subunit 9)
- ENTPD6 (ectonucleoside triphosphate diphosphohydrolase 6)
- ERCC2 (ERCC excision repair 2, TFIIH core complex helicase subunit)
- ERO1A (endoplasmic reticulum oxidoreductase 1 alpha)
- FHL3 (four and a half LIM domains 3)
- GAB2 (GRB2 associated binding protein 2)
- GBA1LP (glucosylceramidase beta 1 like, pseudogene)
- GOLPH3L (golgi phosphoprotein 3 like)
- H1-10 (H1.10 linker histone)
- IFITM3 (interferon induced transmembrane protein 3)
- IRF9 (interferon regulatory factor 9)
- ITPA (inosine triphosphatase)
- JMJD4 (jumonji domain containing 4)
- KIAA0753 (KIAA0753)
- KLHL21 (kelch like family member 21)
- LAMP5 (lysosome associated membrane protein 5)
- LINC00339 (long independently transcribed non-coding RNA 339)
- MAPKBP1 (mitogen-activated protein kinase binding protein 1)
- MGMT (O-6-methylguanine-DNA methyltransferase)
- MON1B (MON1 vesicular trafficking associated B)
- MPG (N-methylpurine DNA glycosylase)
- MYLIP (myosin regulatory light chain interacting protein)
- NABP2 (nucleic acid binding protein 2)
- NADSYN1 (NAD synthetase 1)
- NCAPH (non-SMC condensin I complex subunit H)
- NDRG1 (N-myc downstream regulated 1)
- NEU1 (neuraminidase 1)
- NFE2 (nuclear factor, erythroid 2)
- NLRX1 (NLR family member X1)
- NRBP1 (nuclear receptor binding protein 1)
- NVL (nuclear VCP like)
- OGDH (oxoglutarate dehydrogenase)
- ORC1 (origin recognition complex subunit 1)
- OSGEPL1 (O-sialoglycoprotein endopeptidase like 1)
- P2RY6 (pyrimidinergic receptor P2Y6)
- PAGR1 (PAXIP1 associated glutamate rich protein 1)
- PCBD1 (pterin-4 alpha-carbinolamine dehydratase 1)
- PCTP (phosphatidylcholine transfer protein)
- PEMT (phosphatidylethanolamine N-methyltransferase)
- PIK3C2B (phosphatidylinositol-4-phosphate 3-kinase catalytic subunit type 2 beta)
- PIN1 (peptidylprolyl cis/trans isomerase, NIMA-interacting 1)
- PKN1 (protein kinase N1)
- PLEKHM2 (pleckstrin homology and RUN domain containing M2)
- POU2F1 (POU class 2 homeobox 1)
- PPIEL (peptidylprolyl isomerase E like (pseudogene))
- PRKCD (protein kinase C delta)
- PTOV1 (PTOV1 extended AT-hook containing adaptor protein)
- PTPRCAP (protein tyrosine phosphatase receptor type C associated protein)
- RAB4B (RAB4B, member RAS oncogene family)
- RABEPK (Rab9 effector protein with kelch motifs)
- RASSF1 (Ras association domain family member 1)
- RBM10 (RNA binding motif protein 10)
- RCC1L (RCC1 like)
- RPUSD2 (RNA pseudouridine synthase domain containing 2)
- SAC3D1 (SAC3 domain containing 1)
- SLC25A15 (solute carrier family 25 member 15)
- SLC9A8 (solute carrier family 9 member A8)
- SMG9 (SMG9 nonsense mediated mRNA decay factor)
- SNX17 (sorting nexin 17)
- SNX6 (sorting nexin 6)
- STN1 (STN1 subunit of CST complex)
- TAF12 (TATA-box binding protein associated factor 12)
- TGFBRAP1 (transforming growth factor beta receptor associated protein 1)
- TLE5 (TLE family member 5, transcriptional modulator)
- TMEM106C (transmembrane protein 106C)
- TMEM109 (transmembrane protein 109)
- TMEM158 (transmembrane protein 158)
- TRMT2A (tRNA methyltransferase 2A)
- TSSC4 (tumor suppressing subtransferable candidate 4)
- UFD1 (ubiquitin recognition factor in ER associated degradation 1)
- USB1 (U6 snRNA biogenesis phosphodiesterase 1)
- VILL (villin like)
- WASHC3 (WASH complex subunit 3)
- WDR46 (WD repeat domain 46)
- WDR6 (WD repeat domain 6)
- YIPF1 (Yip1 domain family member 1)
- ZC3H3 (zinc finger CCCH-type containing 3)
- ZDHHC4 (zDHHC palmitoyltransferase 4)
- ZNF32 (zinc finger protein 32)
- ZNF395 (zinc finger protein 395)

Gene list: danazol-2038
